# CPC018 ASC 24H-tranilast-10.0

Organism: Homo sapiens
Source: Enrichr library LINCS L1000 Chem Pert
Set type: genes differentially expressed after treatment with a drug or compound
Resource: https://clue.io/

Up-regulated or higher (69):
ACTL7A, ADAP1, ALDH9A1, ALDOA, ARL6IP4, ASAP2, ATF2, ATP2C1, CCKBR, CLEC1B, COX7B, DTNA, ERC2, FBLN2, FOXC2, HAVCR1, HUNK, IGHM, ITGA2B, LIMCH1, MBNL1, MIIP, MLNR, MPZL1, NQO2,
NRG1, OPRM1, OR1D2, PAGR1, PLSCR2, PLXDC1, PLXNA1, PODXL, POLR1C, POLR2J, POLR3F, PRX, RBMS1, RFX1, RNASEH2A, RPA1, RPL18, RPL31, RREB1, SERPINB13, SIKE1, SLC17A2, SLC22A1, SLC26A1, SLC29A1,
SLC30A10, SLC38A7, SLC3A2, SNAPC3, SOD2, SPINK2, SPN, SPPL2B, SQLE, SRC, SRGN, SSTR3, TCP11L1, WASHC3, ZNHIT1, ZPBP, ZRSR2, ZSCAN12, ZYX

Down-regulated or lower (56):
- PIN1 (peptidylprolyl cis/trans isomerase, NIMA-interacting 1)
- ARHGAP25 (Rho GTPase activating protein 25)
- CD84 (CD84 molecule)
- BLNK (B cell linker)
- MRPS16 (mitochondrial ribosomal protein S16)
- BLOC1S1 (biogenesis of lysosomal organelles complex 1 subunit 1)
- CACNB1 (calcium voltage-gated channel auxiliary subunit beta 1)
- AURKA (aurora kinase A)
- SMARCA4 (SWI/SNF related BAF chromatin remodeling complex subunit ATPase 4)
- BBX (BBX high mobility group box domain containing)
- DHRS7 (dehydrogenase/reductase 7)
- BTD (biotinidase)
- CSTF1 (cleavage stimulation factor subunit 1)
- BCAT1 (branched chain amino acid transaminase 1)
- PIK3C2B (phosphatidylinositol-4-phosphate 3-kinase catalytic subunit type 2 beta)
- CEP83 (centrosomal protein 83)
- ASAP3 (ArfGAP with SH3 domain, ankyrin repeat and PH domain 3)
- NUMA1 (nuclear mitotic apparatus protein 1)
- CYP1A1 (cytochrome P450 family 1 subfamily A member 1)
- CISD1 (CDGSH iron sulfur domain 1)
- CXCR3 (C-X-C motif chemokine receptor 3)
- CDH2 (cadherin 2)
- ACSBG1 (acyl-CoA synthetase bubblegum family member 1)
- RAB11B (RAB11B, member RAS oncogene family)
- NTRK2 (neurotrophic receptor tyrosine kinase 2)
- RAI14 (retinoic acid induced 14)
- DHRS2 (dehydrogenase/reductase 2)
- ITGA4 (integrin subunit alpha 4)
- BCS1L (BCS1 ubiquinol-cytochrome c reductase complex chaperone)
- CASP2 (caspase 2)
- RRN3 (RNA polymerase I transcription factor RRN3)
- ATP6V0A1 (ATPase H+ transporting V0 subunit a1)
- DUSP3 (dual specificity phosphatase 3)
- ADAMTS2 (ADAM metallopeptidase with thrombospondin type 1 motif 2)
- PAK4 (p21 (RAC1) activated kinase 4)
- BMAL1 (basic helix-loop-helix ARNT like 1)
- CIB2 (calcium and integrin binding family member 2)
- FXYD5 (FXYD domain containing ion transport regulator 5)
- ADM (adrenomedullin)
- LSR (lipolysis stimulated lipoprotein receptor)
- CYB5B (cytochrome b5 type B)
- ADGRB3 (adhesion G protein-coupled receptor B3)
- SOCS2 (suppressor of cytokine signaling 2)
- CPS1 (carbamoyl-phosphate synthase 1)
- C6orf62 (chromosome 6 open reading frame 62)
- HESX1 (HESX homeobox 1)
- ETF1 (eukaryotic translation termination factor 1)
- DUSP4 (dual specificity phosphatase 4)
- CCL18 (C-C motif chemokine ligand 18)
- ARTN (artemin)
- GYPA (glycophorin A (MNS blood group))
- GYS1 (glycogen synthase 1)
- RACK1 (receptor for activated C kinase 1)
- GCAT (glycine C-acetyltransferase)
- MRPS2 (mitochondrial ribosomal protein S2)
- ESR1 (estrogen receptor 1)
